Organism: Homo sapiens
Source: CM4AI KOLF21J CRISPRi Gene Perturbation Atlas, Harmonizome

Up-regulated genes (304):
ACAT2 ACSM1 ACTC1 ADAM11 ADGRE3 ADGRG1 ADH4 AFDN AGBL1 AGTR1 ALDOB AMDHD1 AMH ANKRD33 ANKRD63 ANKRD65 AQP3 ARFGEF3 ARG1 ARHGAP30 ARHGAP40 ARL11 ARMC12 ARRDC2 ART1
ATG4A ATP13A4 ATP4A BANK1 BDKRB2 BEAN1 BIRC3 BMP3 BMP4 BMX BNIP3 BNIP5 BTF3L4 C1orf202 C1orf50 C20orf144 C20orf204 C8orf74 CACNA1G CACNG6 CAMK2A CBARP CCDC170 CCDC74B CCDC9B
CCK CD226 CDH22 CDHR4 CDK20 CDKAL1 CEL CELF6 CERKL CFAP206 CFAP68 CHRFAM7A CIART CIITA CLCF1 CLCNKB CLEC4G CLIC2 CLTRN CMKLR1 COL19A1 COL9A2 COMMD3 CPSF2 CPTP
CREBZF CRMP1 CRX CRYBA1 CRYBG3 CSPG5 CST7 CYP51A1 DAB2 DAPL1 DLL4 DNAJC12 DOCK4 DOK7 DRP2 DUSP26 DYNC2LI1 EDAR EIF6 ELK4 EPCIP EPHA10 EPHA5 FAM178B FAM78A
FBLN5 FCGR2A FERMT3 FGF9 FGFR3 FLRT3 FOXI3 FRS3 GABRB1 GABRG1 GABRQ GAST GBA3 GDA GDPD3 GGT6 GLRB GOLGA8K GPAT3 GPR61 GPR82 GTF2B GTF2IRD2 H2BC13 H2BC17
H4C6 HEPHL1 HES4 HES7 HFE HHLA2 HJV HMGB2 HMGCR HMGCS1 HSBP1 HSPA6 HYAL3 ID4 IDI1 IFI6 IGF2R IL11 IRX3 ITIH6 ITPRID1 ITPRID2 KCNJ9 KCNT1 KCTD21
LBX2 LILRA4 LKAAEAR1 LMO7 LORICRIN LPO LRCH3 LRIT3 LRTM3 MAP1B MARCHF10 MARCHF5 MAT1A MEIS2 MGAT4A MMP26 MT1E NACAD NDUFS4 NECAB1 NEUROD2 NLRC3 NPAT NPIPA7 NPPC
NR1H4 NR1I3 NRIP2 NTSR1 OR14A2 OR2AJ1 OR2AT4 OR2F1 ORM2 OSBPL7 P2RX1 PABPC1L2B PCDH12 PCDHA5 PCDHGA2 PCDHGB2 PCDHGB4 PDE6C PGC PGM5 PHLDB3 PIP4P2 PLA2G2A PLA2G4E PLAAT3
PLEK2 PLN PLVAP POM121L2 POPDC2 PPP3R1 PRB1 PRDM6 PRKD1 PRPH2 PRSS50 PSKH2 PSMD6 PTK6 PTX3 RAB44 RAB7B RAD51AP2 RAI2 RANBP6 RASGRP3 RASSF9 REEP1 RGS22 RHBDL1
RIBC2 RILPL1 ROBO3 RTL5 RUNX3 SBSPON SCARF2 SEC31A SEMA3F SEMA6A SENP1 SEPSECS SF3A2 SFRP4 SHBG SHC2 SHOC1 SHROOM3 SLC12A1 SLC13A5 SLC2A13 SLC51B SMG8 SMPDL3A SPACA9
SPAG4 SPAG8 SPATC1 SPMIP9 SPTAN1 STYXL1 SUSD6 TAF13 TAFA3 TARS3 TAS2R43 TAS2R8 TBC1D26 TCEA3 TERB1 TEX13C THRSP TLR7 TMA16 TMEM131 TMEM132C TMEM151A TMEM171 TMEM191C TMEM225B
TMEM236 TPPP3 TRIB3 TRIM17 TRIM3 TRPV2 TRPV3 TTLL11 TTLL13 UGP2 UTS2B VAT1L VCAN VEGFB VIT VSIR WDFY1 ZAN ZEB2 ZFP57 ZNF230 ZNF324 ZNF324B ZNF441 ZNF784
ZNF816 ZNF823 ZNHIT2 ZNHIT6

Silenced gene: ATP6V1E1
